# CB-69-KJ83_0.01uM

Organism: Homo sapiens
Source: Harmonizome dataset NIBR DRUG-seq U2OS MoA Box Gene Expression Profiles
Set type: drug perturbation
Association: gene-drug perturbation associations by differential expression of gene following drug perturbation
Measurement: gene expression by RNA-seq

Dose=0.01uM (Novartis)

Increased expression (4):
- C5AR2 (complement C5a receptor 2)
- NT5DC2 (5'-nucleotidase domain containing 2)
- C6orf58 (chromosome 6 open reading frame 58)
- MAPK10 (mitogen-activated protein kinase 10)
